# 1-Piperonylpiperazine 94426 rat GSE68785 sample 3690

Organism: Rattus norvegicus
Source: Enrichr library Drug Perturbations from GEO
Set type: genes differentially expressed after treatment with a drug or compound
Resource: http://www.ncbi.nlm.nih.gov/geo/

Up-regulated or higher (247):
Aacs, Abcc2, Acat2, Acot9, Acsl3, Adh1c, Ahsg, Aldh18a1, Aldh1l2, Amdhd2, Ampd3, Anxa2, Anxa5, Apobec1, Arhgap22, Armcx1, Arpin, Asah1, Asns, Atp6v0b, Atp6v1d, Atp6v1f, Avpi1, Bax, Bbs7,
Bco1, Bdh2, Bex3, Bhlhe40, Camk1, Casp7, Ccdc66, Ccdc90b, Ccdc93, Ccl9, Cd63, Cdh13, Cdkn3, Cds1, Cep83, Chac1, Ckap2, Clic1, Clspn, Cnppd1, Coprs, Cox6a2, Cped1, Csrp3, Cstb,
Cxcl16, Cyp1a1, Cyp51, Dapk2, Dbndd2, Dcbld2, Dclre1a, Dhcr24, Dhcr7, Dnase2b, Dok1, Dpm2, Dpp7, Dpy19l3, Dpysl2, Dtwd1, Duoxa1, Dynlt2b, Echdc1, Eepd1, Eif4ebp1, Fads1, Fads2, Fads3, Fam111a,
Fancl, Fasn, Fbxw17, Fdft1, Fdps, Frk, Fst, Fuca2, Fut1, Gcat, Gcfc2, Ggh, Gipc2, Gpnmb, Gpx2, Gstk1, Gyg1, Hamp, Hes6, Hmgcr, Hmgcs1, Hsd17b7, Htra2, Idi1, Ifi44l,
Ift74, Igfbp3, Il1r2, Insig1, Irak1bp1, Irak3, Itgb3bp, Klhl24, Lamtor1, Lgals3, C1h10orf143, LOC100363969, LOC100912222, Serpina3l, Nid2-ps16, C18h18orf54, LOC363306, Akap19, LOC689723, LOC690768, Oip5-as1, Lss, Ly96, Mad2l1, Manba,
Mcm4, Mcm6, Mgmt, Mgp, Mpg, Msmo1, Mthfd2, Pwwp3a, Mzt2, Nabp1, Nagk, Nek5, Nhej1, Niban1, Nmrk1, Npc2, Nqo1, Nsdhl, Oasl, Opn3, Osgepl1, Pafah1b3, Pcsk9, Pdia5, Pdp2,
Pea15, Phgdh, Pih1d2, Pkdcc, Plat, Plin3, Plscr1, Pmm1, Pmvk, Pnpla3, Ppm1h, Praf2, Prmt7, Prss23, FAM213A, Psat1, Psmb9, Psph, Pter, Ptgfrn, Ptrh1, Pycard, Rab30, Rab32, Rbl1,
Cstpp1, Sult1c2al1, Sult6b2, Washc5, RGD1565975, Rhoq, Rnaseh2b, Ropn1l, Rpl39l1, Rragd, Rsad2, RT1-A3, RT1-N1, Rufy1, S100a11, Sat2, Saxo6, Sc5d, Scd, Sdcbp2, Sema4a, Sergef, Serpine2, Sh2d4a, Sh3bgr,
Siral2, Skap2, Slc1a2, Slc25a24, Slc66a3, Slc6a6, Smim22, Snx24, Soat1, Sptlc2, Sqle, Srebf1, Stard4, Steap3, Stx17, Sult1c2, Svbp, Svip, Sytl2, Taf1b, Tbcc, Tceal1, Tceal9, Tecpr1, Thrsp,
Tlcd1, Tm7sf2, Tmem107, Tmem144, Tmem184c, Tox, Trim59, Trip13, Trub1, Tsx, Ttc39a, Ttc8, Txnrd3, Tyms, Uap1l1, Ugt2b1, Vegfb, Vezt, Wfdc2, Xpnpep3, Ypel2, Zfand2b

Down-regulated or lower (353):
Glyatl2 Miox Bbox1 Cblb Tm4sf4 Pxmp2 Serpine1 Filip1l Rdh7 Apoa2 Sec22b Slc45a3 Pon3 Mgat2 Plg Glyat C5h1orf210 Cldn1 Mllt11 Ftcd Acad10 Dao Txnip Egr1 Ca5a
Slc25a25 Cyp4f4 SLCO1A2 Hnrnph3 Rgn Sec16b Ackr5 Jun Mttp Slc27a5 Acot1 Cyp7b1 Slc30a1 Ccl6 Slc10a1 LOC501038 Klf10 Entpd5 G6pc1 Fcer1g Arrdc4 Pbsn Acsm3 Inhbb Apoc4
Sel1l Slc4a4 Ero1a Plpp3 Cyp2e1 Phyh RT1-S3 Grem2 Pdk4 Abca8a Agmat Ramp2 Decr2 Tcim Cyp26a1 Sult1c3 Eci2 Sult1a1 Dmgdh Cd74 Cyp8b1 Oplah Dpys Slc13a5 Agmo
Tysnd1 C1qc Decr1 Clic2 Cyp2a1 Igfbp7 Ddah1 Nr1i3 Pdk1 Dusp5 Nnmt Vom2r45 Mafb C1qb Akr7a3 Nxpe4 S1pr1 Ces1d Akr7a2 Sult2a6 Kyat3 Dnase1l3 Dcxr Tent5c Ctss
Aox1 Fcgr2b Sult1e1 Cemip Gys2 Clec4a3 RGD1309362 Ankrd37 Lox Tkfc Dhrs3 Aldh9a1 Abcb11 Prdm1 Slc12a3 Rbp7 Ces1f Azgp1 Acadvl Pros1 Bhlha15 Mid1 Akr1c1 Dnajb1 C15h14orf119
Cyp2d1 Pfkfb1 LOC100363441 Pecr Gnmt Hao2 Paqr9 Acox1 Tek Acsm5 Acox2 Hykk Trhde Csad Cep152 Zfand2a Hspa1a Agxt Vim Gpd1 Cyp2f4 Mmd St8sia3 Aadac F2r
Cyp2c12 Gpld1 Gckr Onecut2 Apol9a Lrp6 Reep3 Anpep Acat1 Usp2 Vnn1 Pex11a Pcp4l1 Esm1 Bhmt2 Haao Pxmp4 Upb1 Tspo Pdia4 Cyp3a23-3a1 Cyp4a3 RT1-DMa Gls2 Rig1
Lrp1 Acp5 Slco1b2 Hmox1 Hspa5 Fbxo9 Gamt Apoc2 Slc37a4 Crim1 Fcgr2al1 Emp1 Mtarc1 Hsd17b6 Rapgef4 Hbegf Kynu Abcg5 Akr1c3l1 Afmid Cyp2c11 Cyp2a2 Dpyd Dhtkd1 Lcat
Cyp2b2 Cpeb4 Znf750 Srgn Gpi Vcam1 Gjb2 Ifih1 Serpind1 Ppp1r3c Ca14 Bbs2 Slc22a7 Ttc36 Pc Gulo Acaa2 Nbea Sdf2l1 Tspan7 Masp2 Klkb1 Ldhb LOC685020 Tmem170a
Nags Csf1r Slc26a1 Mdh1 Creld2 Fmo1 Aldh1a1 Pecam1 Lgals9 Cdc50b Vwa1 Marcksl1 C5l1 Acadm Cfhr4 Foxa3 Acad11 Sirt3 Hsd17b2 Inmt Ces1e Sec14l2 Ggct Gadd45a Adss1
Adgrg2 Slc27a2 Fabp4 Dnmbp Sds Il33 Xdh Reep6 Cyp4a1 Elovl3 Mgarp F10 Aass Gda Hal Gadd45g LOC687609 Abcc6 Gstz1 Abcc9 Cyp2d3 Cyp3a18 Lyve1 Aspa Slc6a12
Hrg Itpr1 Cndp1 LOC100363863 Acsm1 Cbs Kctd6 Selenop LOC680687 Slc25a20 Ppcs Ndrg2 Crip2 Cyp2c23 Aqp9 Cdh5 Melk Tinagl1 Dapk1 Hadh Fbp1 Hspb1 Cd48 Gpt Rprm
Mgst3 Slco1a1 Meox2 Slc31a1 Fabp7 RT1-Da Mospd3 Acy3 Fabp1 Enpp3 Hsp90b1 Apon Bhmt Angptl3 Shc4 Serpinf2 Hsd3b5 Coq8a RGD1559600 Noct Gsta3 Mlc1 Hspa1b Otc Fxyd1
Tmem39a Zfp354a Gjb1 Ehhadh Angptl4 Elovl2 Calr Cyp2j3 Aldob Cpt1a HIST1H2BH Slc22a30 Enpp2 Cyp2d4 Klhl25 Pdzk1 Cyp7a1 Idh2 Clec14a Mmp15 Hmgcs2 Fbxo30 Gstt3 Hacl1 Hsph1
Acot12 LOC100365106 Cyp2b3

Study: GSE68785
